# CPC010 VCAP 6H-BRD-K05331696-10.0

Organism: Homo sapiens
Source: Enrichr library LINCS L1000 Chem Pert
Set type: genes differentially expressed after treatment with a drug or compound
Resource: https://clue.io/

Up-regulated or higher (56):
SLC29A1 SYNGR3 CORO1A ARHGDIA HSP90B1 KANSL1L NR0B1 DICER1 RNF34 FOXC2 LYRM1 PLSCR2 IGHM INVS CCR9 NR0B2 HSPH1 SMC1A C2orf68 CYLD BSPRY PRDX6 CEP97 EML3 AMZ2
TFDP1 SOD2 PLXNA1 NREP ZNF586 MELK SLC3A2 BNC2 RFX1 RFPL2 NOTCH1 CRBN CHRNA5 DSG2 PLXDC1 ALDOB KLHL21 PTK2B TMEM258 PODXL EDA DOCK6 AKR1C3 CDHR1 CLEC16A
SPPL2B PHGDH CACYBP RITA1 ERLIN1 SPINK2

Down-regulated or lower (21):
ACOX1, ALDH7A1, ARTN, ASAP3, ATP6V0E1, AURKA, BBS10, BMP3, BRD3OS, CDC14B, CDKN2D, CEP135, GM2A, KNG1, L1CAM, OR10J1, SMNDC1, SPAG7, ZNF821, ZNF83, ZNF862
